Organism: Homo sapiens
Source: BioGRID ORCS
Library: CRISPRn (Hundley, 2021) (CRISPRn, knockout, Cas9)
Format: Pool, positive and negative selection
Genes scored: 697
Analysis: Log2 Fold Change (L2FC)
Hit criterion: Score.1 (Log2FC) <= -0.3 AND Score.2 (p-Value) <= 0.01 OR Score.1 (Log2FC) >= 0.3 AND Score.2 (p-Value) <= 0.01
Study: Hundley FV (2021), PMID 33539788

Hits (11):
- DCAF7 (DDB1 and CUL4 associated factor 7): Log2FC -0.522
- STUB1 (STIP1 homology and U-box containing protein 1): Log2FC -0.388
- TRIM28 (tripartite motif containing 28): Log2FC -0.381
- USP1 (ubiquitin specific peptidase 1): Log2FC -0.314
- COP1 (COP1 E3 ubiquitin ligase): Log2FC 0.312
- NOSIP (nitric oxide synthase interacting protein): Log2FC 0.358
- UBR4 (ubiquitin protein ligase E3 component n-recognin 4): Log2FC 0.366
- RNF7 (ring finger protein 7): Log2FC 0.391
- FBXW7 (F-box and WD repeat domain containing 7): Log2FC 0.449
- CUL5 (cullin 5): Log2FC 0.492
- BIRC6 (baculoviral IAP repeat containing 6): Log2FC 0.584

Screen: Increased/decreased drug resistance in HAP-1, Ribociclib 2.5 µM
The authors screened for human ubiquitin pathway genes, including 629 E3 ubiquitin ligases and 56 deubiquitinating enzymes (DUBs), whose knockout led to increased resistance to the specified drug (positive log2fc) or increased sensitivity to the drug (negative log2fc).|Biological process: G1/Growth
Cells: HAP-1 (Chronic Myelogenous Leukemia Cell Line)
Setup: Drug Exposure, 8 Days, Ribociclib 2.5 µM
Phenotype: response to chemicals
